Gene list: CPC006 CL34 6H-BRD-K53903639-80.0
Species: Homo sapiens
Database: Enrichr library LINCS L1000 Chem Pert
Set type: genes differentially expressed after treatment with a drug or compound
Resource: https://clue.io/

Up-regulated or higher (139):
CDKN1C, C6orf62, PDE4DIP, NRG1, CRBN, GLUL, ALDH3B1, CHD4, CSH1, PTPRC, BCLAF1, PKP3, NPM1, DDX31, PMAIP1, UTP25, AP3D1, BCL6, ITM2B, RARB, APOOL, AP2S1, BRAP, ARHGAP25, PIGF,
NEU2, CNPY2, IDH2, LMX1B, KCNJ1, ELOC, CYB5R2, CD55, HSD17B14, CDH17, CCDC91, ADM, SMG7-AS1, FSTL3, RPS16, CD53, ALDH1A2, NPAS1, REX1BD, VIPAS39, OGT, PDIA6, EPS15, GORASP2, CCKAR,
BABAM2, EIF3M, NPR2, EMX1, CAPN3, HAX1, ARL2BP, KNG1, IGFBP1, GPRASP3, GRM4, HHLA1, XPNPEP2, TOX4, TRAM1, IL22RA1, DIDO1, HUS1, BAZ2A, NPM3, CSN2, ZC3H7B, NPY, BCL2A1, LBR,
TAF1D, IGFBP2, ARFRP1, NUSAP1, CD86, OR2W1, ASAH1, NABP1, KCNF1, ARL6IP1, RAB11FIP2, CCR1, PNLIPRP2, ITGA2, ATP5PD, ISG20L2, NAV2, CDH4, ATG10, ARHGEF7, ELP3, BMAL1, CNOT8, CSN1S1, ATP2B3,
INHBE, IL17RC, DNASE2, DMAC2, CEP135, CSF1, GFAP, GNAT1, ATP6V0E1, NRP1, CRHR2, ALDH18A1, VCL, HDC, COCH, GNG5, CSNK2A1, FZD10, PSMC3IP, KCNK10, KRT84, ASGR2, ST18, NR2F6, B3GNT3,
IL27RA, ASF1A, EIF2S2, AGER, ASCL1, RRN3, MYO1F, BCR, IFI44L, CCDC81, ATAD2, KCNC3, KCNK5, KIF18B

Down-regulated or lower (138):
GJB4, GTF3C2, AMPD3, TXNRD1, HEXIM1, CDK8, HTR2C, MRPS2, DNAJC4, KIAA0509, IDH3A, ID2, COMMD8, PRKACA, GPR65, AKR1C1, ITGB4, MICALL1, REEP4, AQP7, COG7, FSD1, RREB1, ALDH4A1, LDAH,
IFT122, EPOR, JADE2, BZW1, COL4A6, KDM5A, TDRD3, FRZB, FAM13B, HLTF, NUBP2, TES, SOX11, IL16, UBR7, SINHCAF, ABHD17A, ANKEF1, PPIE, CRCT1, PPIL2, BCL2L1, CREBL2, AXIN1, PRX,
ISYNA1, CYP4F11, CDH3, FBN1, AP3S2, IL6ST, HTR3A, FBXL6, ELAVL1, DHDDS, C2CD2L, GATA3, CD36, STMN1, STEAP1B, GYPB, APOE, ACOT7, CFLAR, ATRAID, PARP1, GNB1L, BGN, CCL18, TARBP1,
ATXN1, ITCH, ARHGEF2, CAPN9, FXYD7, PPP1R14B, NPEPL1, BEX4, PAFAH1B3, CETN3, ATP5F1D, DAG1, TLE1, ATF5, BDH2, DTX2, NQO2, HS6ST1, RPA1, UBE2L6, ATP1B1, KIF22, HDAC6, WASHC3, GALE,
KCNQ2, LILRA5, ASMTL, KCNMA1, BMP5, ELOVL6, ARFIP1, TJAP1, DKK3, ADH1B, PRDX6, MGRN1, GDF10, FGFR2, ABCA6, FKBP14, RBKS, MTMR1, PAFAH1B1, CDC42EP4, TASOR, ATXN2L, GNL3L, PPP2R5D, LONP2,
ST8SIA2, CNMD, SLC35F2, ASIC2, RELB, HNRNPL, CHST3, MPZL1, ESRRA, PCBD1, KEAP1, MLEC, CTSL
